Organism: Homo sapiens
Source: Enrichr library L1000 Kinase and GPCR Perturbations
Set type: genes differentially expressed after knockdown, knockout, mutation or overexpression of the named gene
Resource: https://clue.io/

Up-regulated or higher (300):
A2M, ABCC9, ADAM18, ADGRB3, ADPRH, ADRA1D, AHCTF1, AKAP8, AKIRIN2-AS1, ALG13, ANKS1B, AP4E1, APC, ARSD, ASAP1-IT1, ATAD2B, ATM, ATXN3, AVPR1A, B2M, BBS7, BMP3, BMP8A, BTN2A1, C5AR2,
CACNA1E, CACNA1H, CASP2, CC2D2B, CCDC30, CCDC40, CCT8L2, CDH8, CDKN2A-AS1, CDON, CHAC1, CHMP5, CHRNE, CMA1, CNTLN, COL19A1, CREBZF, CSNK1G3, CTAGE11P, CUL3, CYLD, CYP11A1, CYP2R1, CYRIB, DCAKD,
DDX3X, DENND2D, DENND4C, DISC1, DNAJB6, DNM1, DOC2A, DRC8, DRD1, DYM, EDA, EFNA2, ETV2, ETV3, FAM13C, FAM182B, FAM186A, FAM224A, FER1L4, FKBP4, FLJ13224, FYN, GAD2, GARNL3, GATA2,
GDF15, GIN1, GJA5, GNAT1, GOLGA8G, GP5, GPR157, GPR22, GPR25, GPR85, GRIN2D, GRIP1, GRTP1, GVINP1, H2BC11, H4C7, HCN2, HLA-DOA, HOXB8, HOXD10, HOXD9, HRH4, HS6ST1, HSF2BP, HTR7P1,
IBA57, IDH1, IDUA, IFNW1, IGF2BP2, IGFBP3, IKZF1, IL11, IL18R1, INPP4A, IPPK, ISG20L2, KCNA6, KCNE1, KCNJ8, KCNK7, KDM5B, KDM6A, KIR3DX1, KLHL20, KLHL21, KLHL22, KLHL4, KNL1, KPLCE,
KRT23, KRT35, KRTAP1-3, LCMT2, LFNG, LGALS13, LLPH, LOC100127886, LOC100127972, LOC100130354, LOC100505960, LOC1720, LOC79999, LRRC3, LRRC41, LY9, MAGEB3, MAGIX, MAP2K7, MAPK4, MAU2, MCF2, MCF2L2, MED13L, MED14,
MED18, MELK, MGC13053, MLLT1, MR1, MTA2, MTMR7, MTRF1L, MTUS2, MUSK, MYCNOS, NDEL1, NDUFA13, NECTIN1, NEUROG3, NKX6-1, NOP14-AS1, NPBWR2, NPTX2, NSUN7, NUP50, NYX, OAZ3, OPRD1, OPRL1,
OPRM1, OTOF, OVOL1, PARP11, PBRM1, PCDHGC3, PDCD1LG2, PDE8A, PHF24, PIGO, PIN4, PITPNA, PKN2, PLA2G2F, PLIN2, PLK3, POFUT2, POLR2A, POLR2B, POU3F1, PPEF2, PPM1A, PPP1R2C, PPP1R3A, PPY2P,
PRAF2, PRDM10, PRKN, PRO2964, PTENP1, PTH, PTK6, PTPN12, PURG, QPCTL, RAB3A, RABIF, RAPGEF2, RBM26, RBM5, RBMXL2, REPS1, RFX1, RGP1, RGR, RGS12, RIPPLY3, ROS1, RREB1, S100PBP,
SACK1E, SARS1, SBF1, SBNO1, SCAND2P, SCN11A, SCRT1, SCYL3, SEC14L1, SH2D3C, SHANK1, SHH, SHOX, SIGLEC8, SIRT4, SLC14A2, SLC25A14, SLC25A42, SLC2A4, SLC35E1, SLC38A1, SLC49A3, SLC4A10, SLC7A5, SMIM14,
SMIM7, SMOX, SNTB2, SORBS2, SPO11, SPTAN1, SSX7, TACR1, TAOK2, TAPT1, TBPL1, TCHH, TCP10L3, TMC7, TMOD2, TNFRSF10C, TNFSF11, TNNI3K, TRAPPC14, TRBV10-2, TRIM23, TRIM33, TRIM62, TRMO, TRPC3,
TTLL5, UBE3A, ULK4, UPK2, USP34, USPL1, VHL, VPS37A, VPS53, WNT10B, XCR1, XIST, ZBTB1, ZDHHC17, ZKSCAN5, ZNF221, ZNF224, ZNF274, ZNF276, ZNF286A, ZNF343, ZNF41, ZNF764, ZNF771, ZXDB

Down-regulated or lower (300):
ABCC8, ABCD4, ACKR5, ACRV1, ADAM20, ADAMTS8, ADCK2, ADGRF1, ANKHD1, ARHGEF10L, ARHGEF12, ARMCX4, ASIC2, ASIP, ATF6B, ATG13, ATOH1, AURKC, AVPR1B, B3GNT4, BCO1, BICDL1, BRAF, BTRC, CACNB1,
CCDC7, CCDC9, CCHCR1, CD300C, CDH22, CENPO, CHRNA10, CLCNKB, CLDN16, CNGB3, CORO7, COX10, CPLANE2, CRACDL, CTSD, DCAF17, DCC, DDX28, DDX3Y, DLK2, DNAH2, DNPEP, DOK3, DOP1A, DPF3,
DTNB, E2F4, ECH1, EDA2R, EDC4, EEF1A1, EEF1G, EEF2KMT, EFCAB6, EFR3B, EIF2D, EIF3F, EIF5, EN2, EPHA1, ERCC6L, FAF1, FAHD2A, FAM184A, FAM66D, FAM76A, FAM86C1P, FAM90A1, FASTKD4, FLJ20712,
FMO6P, FRS3, FSHR, GABRG3, GJA9, GLI3, GPALPP1, GPATCH4, GPD2, GPR27, GPR45, GPRIN2, GRIP2, GRM1, GRM6, GTF2F1, GTF2H4, H2AP, H3C3, HAUS5, HCFC1, HECW1, HGH1, HNF4A, HS1BP3,
HSPA5, HTR1F, ICE2, IFNA21, IFT122, IGHG1, IKZF2, IL17RC, INHBB, JPH2, KAZN, KCNC2, KCNC3, KCNH4, KDM4D, KIAA0509, KIAA1654, KRT38, KRT84, KRTAP5-9, LIM2, LIMS3, LINC01558, LOC100130331, LOC100507284,
LOC730227, LPAL2, LPCAT3, LYZL6, MAP1LC3C, MAS1, MAST2, MATN1, MBD3, MCM3AP, MED25, MED8, MIIP, MIR600HG, MKNK1, MRM1, MRPL35, MRPL44, MT4, MTHFR, MTMR8, MTOR, MUC8, NACA2, NDUFAF5,
NEUROD4, NPY4R, NPY6RP, NTRK3, OCLM, OGG1, OR12D3, OR2S2, OR52A1, OR5I1, OR6A2, OR7E24, OSBPL10, OTUD7B, OXA1L, PADI1, PARD6A, PCBD1, PCDHA2, PELP1, PEX16, PGAP2, PHB2, PHF7, PHLDB1,
PIGQ, PITX2, PIWIL2, PKD2L1, PKP4, PLAC4, PLCB2, POLRMT, PPIP5K1, PPP2R5E, PRAMEF10, PRAMEF11, PRAMEF12, PRKG2, PRR14, PSG11, PSMF1, PTPRJ, PVT1, PYGO1, QTMAN, RAD51B, RBBP9, RBL1, RFNG,
RFX3, RIMS2, RIMS3, RMND5B, RNF185, RNF8, RNLS, RPL19, RPL23A, RPL23AP53, RPL30, RPL37, RPL4, RPL41, RPL7A, RPLP0, RPS10, RPS12, RPS13, RPS14, RPS18, RPS23, RPS24, RPS27A, RPS3A,
RPS4X, RPS6, RPS7, RPUSD2, RRP8, RXRB, S100A5, SBSPON, SCLY, SCNN1D, SCNN1G, SDHB, SEMA4F, SF3B3, SGCD, SHBG, SIRT6, SLC12A3, SLC22A14, SLC22A17, SLC22A6, SLC25A22, SLC25A30, SLC45A2, SLC52A1,
SLC5A4, SLC5A5, SMAD9, SMG6, SMYD5, SPACA1, SPIDR, SPRING1, STARD8, STAT5B, STRN, SUCLG1, SUPT5H, TAFAZZIN, TBL2, TBX4, TCTN3, TNFRSF11A, TPRA1, TPT1, TRAP1, TREX1, TRPM3, TSPAN9, TTTY14,
TUBA1B, TUBA1C, TUBGCP2, UBE2D4, USP39, UTP14A, UTY, VCPIP1, WWP2, XYLB, YY2, ZFYVE9, ZIC4, ZNF16, ZNF205-AS1, ZNF280A, ZNF280B, ZNF337, ZNF384, ZNF442, ZNF473, ZNF550, ZNF556, ZNF688, ZNRF4

Gene list: FGFR4 knockdown 96h HEPG2
